Organism: Homo sapiens
Source: Enrichr library RummaGEO DrugPerturbations 2025
Set type: genes differentially expressed after treatment with a drug or compound
Resource: https://rummageo.com/

Up-regulated or higher (415):
TRIP13, SRFBP1, RHBDD3, USP20, FAM24B, PITHD1, DBF4B, C18orf54, BRD1, UHRF1, ALDH16A1, ACTMAP, SLC12A7, ZNHIT2, PRIM1, ZNF554, SNAI2, RRP12, CSF1, EGFL7, IER5L, ICAM1, FOXRED2, JUN, SPRTN,
RNASE7, ZNF777, YJU2B, MICB, MKS1, GPHRA, NIM1K, IRF7, SLC12A4, CEBPG, PPP1R15A, POLD1, IL36G, PSG4, GTPBP1, TRIM39, AIRIM, TELO2, FANCI, FOSL2, CDC25A, CDCA5, KIF24, ZNF343, ZNF79,
GPATCH4, BRCA2, DDX11, FANCD2, RARA, NFIL3, ZNF684, MAP3K14, SLC25A15, RASSF1, PLA2G4C, TAF1A, USP2, ZPR1, ICAM5, NGF, ZNF569, TPX2, CDK5RAP1, ZNF710, PPP4R4, SPATA2L, SLC9A8, BRCA1, TICRR,
GLI4, RAD51AP1, AP5B1, N4BP3, CLASRP, ZFP82, RTTN, AMDHD2, GPATCH8, TCIM, HES4, DDIAS, LMF2, POU4F3, NEDD4L, GATA3, EME1, ANKRD1, NR1D1, MXD1, CXCL3, FEN1, PLD6, MYC, TNFRSF9,
XPO5, FOXM1, SPNS1, TBL3, IRF1, NEMP1, ZNF649, FOXC1, NFKB2, MELK, TMEM151A, IL32, USP36, TOP3A, MCM7, KDM6B, RBM10, VAV1, CLDN1, NPIPA9, ARHGAP33, HJURP, DTX2, ARMC5, RD3,
CXCL11, SUPV3L1, OAS3, XBP1, NAGLU, RFC5, PSG5, TRIM26, SF3A1, HIRIP3, GINS3, CXCL2, AKAP8L, CTU1, SPPL2B, ATAD2, MGME1, PYCR3, RFC3, HNRNPAB, SMG7, PSG8, SCO2, MUSK, TNFAIP3,
NFKB1, ZSCAN16, IL6, NOL6, GOLT1A, HERC5, USP37, CDKN2AIP, DENND4B, C5orf34, AUNIP, LDAF1, CHAF1A, SACK1D, FOSL1, RSRC2, ZNF829, SMOC1, CHD6, EDN2, GADD45B, ZNF566, ELOVL2, RFWD3, ATF3,
TMX2, FKBP5, NAV2, CNOT3, SCNN1D, THAP10, CCDC112, PELP1, TUBB2A, USP11, RHNO1, PSCA, PTX3, ANKZF1, ZNF410, BLM, DGKQ, CDPF1, ESCO2, ABTB2, RAD54L, BRIP1, POLE3, MIIP, PIGQ,
ZNF181, TOMM34, INSIG1, CENPU, NOXA1, PARP10, BIRC3, GDF15, LIN37, NEIL3, KANSL2, TIGD5, FANCB, NMD3, TRIM35, CREB5, RADIL, NEURL3, PNO1, CKAP2L, GLRX2, KRT80, DUSP5, GTPBP2, DTL,
TYMS, ALAS1, C10orf88, EGR1, LYSMD4, GTF2IRD1, SHROOM1, IGFALS, ZNF641, SMC1B, INPP5J, NAT10, RFX1, SAMD4A, ZC3H8, CYCS, YAF2, EPAS1, LTA, ADCK5, PPFIA3, RAD51, EXD3, PLAU, CDC45,
CYP4A11, RNF19B, IQGAP3, MIB2, NDOR1, PTGER1, PPIF, SKA3, ARHGEF2, ANGPT4, KREMEN2, CITED4, SNX16, WDHD1, ZFP30, AP5Z1, VRK1, TGIF1, RMI2, REXO5, C11orf96, CXCL8, HCCS, HSPB8, THUMPD2,
ZNF571, ZNF837, PIDD1, ARSA, TNNC1, TMEM214, ALKBH3, LCAT, TXNL4B, MTFR2, TGFB2, ZNF583, DCBLD1, SLC25A21, POLR3C, PAOX, GATA6, PPP3CA, IL1A, BRPF3, EXO1, AIMP2, IRF2BP1, TBC1D22B, SEC61A2,
MCM10, H1-0, TRAFD1, COX10, NFKBIA, CHTF18, YY1AP1, LMNTD2, ESPL1, FLCN, DUSP12, CENPO, RASL12, SLC52A2, C6orf47, RHPN1, RBM15, WNK4, CCDC34, NOC3L, WDR62, AEN, KLF4, LRIG1, ZNF592,
ZIK1, NIFK, GADD45A, SCD, PSMC3IP, RAET1L, SUV39H2, PKMYT1, P3H2, MASTL, HROB, MAFF, TEDC1, KLF10, TP53, CXCL10, MND1, ADM, ZNF296, ZNF235, BCAS2, KIF18B, ORC6, CIART, LUC7L,
DNMT1, RAB33B, COL23A1, APBA3, NEDD9, TEPSIN, ETS2, PVR, TYW5, KLF6, SRSF7, AKAP17A, NPHP4, SGF29, POLR2A, CLK3, TREX2, SMIM32, TXNIP, ZNF319, FAM193A, ZC3H3, POLK, TP53I13, SLC2A6,
IRAK2, CDC6, FAM111A, DHRS2, SKA1, SNAPC1, ZNF205, RAB9A, PROSER2, HELZ2, CDT1, DUSP8, UFSP1, MRPS30, ADAMTS1, FZD9, SOX9, TPRN, UNC13D, POLE, SHB, CILP2, TCIRG1, ASCC2, CCDC174,
ETF1, CLASP1, CLDN3, KCTD13, TRIM11, KIF2C, ING1, GINS4, RELB, TAF3, C2CD4B, IL33R, FAM222A, MB21D2, PISD

Down-regulated or lower (84):
- NREP (neuronal regeneration related protein)
- SAMD3 (sterile alpha motif domain containing 3)
- GPX8 (glutathione peroxidase 8 (putative))
- HHLA1 (HHLA1 neighbor of OC90)
- GPC6 (glypican 6)
- EID2B (EP300 interacting inhibitor of differentiation 2B)
- WNT5A (Wnt family member 5A)
- TNFSF10 (TNF superfamily member 10)
- SH3BGRL (SH3 domain binding glutamate rich protein like)
- VAV3 (vav guanine nucleotide exchange factor 3)
- LAX1 (lymphocyte transmembrane adaptor 1)
- OR1A1 (olfactory receptor family 1 subfamily A member 1)
- COL3A1 (collagen type III alpha 1 chain)
- MDGA2 (MAM domain containing glycosylphosphatidylinositol anchor 2)
- MALL (mal, T cell differentiation protein like)
- ZBED2 (zinc finger BED-type containing 2)
- RPGRIP1L (RPGRIP1 like)
- HOXB5 (homeobox B5)
- LCT (lactase)
- PCDHGC5 (protocadherin gamma subfamily C, 5)
- LMBRD1 (LMBR1 domain containing 1)
- ARHGAP24 (Rho GTPase activating protein 24)
- ECM2 (extracellular matrix protein 2)
- SPANXA2 (SPANX family member A2)
- RIN2 (Ras and Rab interactor 2)
- LDHA (lactate dehydrogenase A)
- ARL6IP5 (ARF like GTPase 6 interacting protein 5)
- TBC1D3I (TBC1 domain family member 3I)
- NELL2 (neural EGFL like 2)
- SAMD9 (sterile alpha motif domain containing 9)
- C1QBP (complement C1q binding protein)
- PIF1 (PIF1 5'-to-3' DNA helicase)
- NFAM1 (NFAT activating protein with ITAM motif 1)
- SPATA1 (spermatogenesis associated 1)
- KIF9 (kinesin family member 9)
- GALNT10 (polypeptide N-acetylgalactosaminyltransferase 10)
- PCCA (propionyl-CoA carboxylase subunit alpha)
- HOXB8 (homeobox B8)
- FGF18 (fibroblast growth factor 18)
- MIMS2 (mitochondrial inner membrane structural 2)
- CCDC80 (coiled-coil domain containing 80)
- TBL1XR1 (TBL1X/Y related 1)
- CFAP65 (cilia and flagella associated protein 65)
- ALDH3A1 (aldehyde dehydrogenase 3 family member A1)
- UNC119B (unc-119 lipid binding chaperone B)
- C19orf67 (chromosome 19 open reading frame 67)
- LYZL1 (lysozyme like 1)
- ALDH3A2 (aldehyde dehydrogenase 3 family member A2)
- KBTBD11 (kelch repeat and BTB domain containing 11)
- NICOL1 (NELL2 interacting cell ontogeny regulator 1)
- TNFRSF11B (TNF receptor superfamily member 11b)
- CLVS1 (clavesin 1)
- TMEM121B (transmembrane protein 121B)
- PKIA (cAMP-dependent protein kinase inhibitor alpha)
- MMP13 (matrix metallopeptidase 13)
- SPINK7 (serine peptidase inhibitor Kazal type 7)
- TRIM13 (tripartite motif containing 13)
- DNAJC12 (DnaJ heat shock protein family (Hsp40) member C12)
- BAG2 (BAG cochaperone 2)
- NT5E (5'-nucleotidase ecto)
- PDZD2 (PDZ domain containing 2)
- PCDH10 (protocadherin 10)
- VSIG2 (V-set and immunoglobulin domain containing 2)
- RUNX2 (RUNX family transcription factor 2)
- GASK1B (golgi associated kinase 1B)
- PGK1 (phosphoglycerate kinase 1)
- NFILZ (NFIL3 like basic leucine zipper)
- CCDC102B (coiled-coil domain containing 102B)
- USP34 (ubiquitin specific peptidase 34)
- TNFRSF10D (TNF receptor superfamily member 10d)
- LZIC (leucine zipper and CTNNBIP1 domain containing)
- ZNF835 (zinc finger protein 835)
- DPH6 (diphthamine biosynthesis 6)
- GRIN2A (glutamate ionotropic receptor NMDA type subunit 2A)
- PYY (peptide YY)
- MFAP5 (microfibril associated protein 5)
- UBE2E3 (ubiquitin conjugating enzyme E2 E3)
- CAV1 (caveolin 1)
- PLXDC2 (plexin domain containing 2)
- SPATA31E1 (SPATA31 subfamily E member 1)
- SP8 (Sp8 transcription factor)
- ACOXL (acyl-CoA oxidase like)
- MAP2K6 (mitogen-activated protein kinase kinase 6)
- ANKS4B (ankyrin repeat and sterile alpha motif domain containing 4B)

Gene list: GSE233112 2 V 3 DOXORUBICIN HUMAN
Study: GSE233112
